# Dapagliflozin ((2S)-1,2-propanediol, hydrate)_NCI-H23

Organism: Homo sapiens
Source: Harmonizome dataset Tahoe Therapeutics Tahoe 100M Perturbation Atlas
Set type: drug perturbation
Association: gene-drug perturbation associations by differential expression of gene following drug perturbation
Measurement: gene expression by RNA-seq

Dapagliflozin ((2S)-1,2-propanediol, hydrate) perturbation in NCI-H23 cell line (Tahoe Therapeutics)

Increased expression (100):
- PCBP2 (poly(rC) binding protein 2)
- HSP90AB1 (heat shock protein 90 alpha family class B member 1)
- EEF2 (eukaryotic translation elongation factor 2)
- CSDE1 (cold shock domain containing E1)
- RPS3 (ribosomal protein S3)
- PGK1 (phosphoglycerate kinase 1)
- RPL3 (ribosomal protein L3)
- HSPA5 (heat shock protein family A (Hsp70) member 5)
- RPS18 (ribosomal protein S18)
- VIM (vimentin)
- TMSB10 (thymosin beta 10)
- HSP90B1 (heat shock protein 90 beta family member 1)
- SMAD3 (SMAD family member 3)
- NPM1 (nucleophosmin 1)
- HMGA1 (high mobility group AT-hook 1)
- RPS12 (ribosomal protein S12)
- YBX1 (Y-box binding protein 1)
- SNRNP200 (small nuclear ribonucleoprotein U5 subunit 200)
- PTMA (prothymosin alpha)
- TPM3 (tropomyosin 3)
- RPS27 (ribosomal protein S27)
- RPL37A (ribosomal protein L37a)
- DDX39B (DExD-box helicase 39B)
- HDGF (heparin binding growth factor)
- COPA (coat protein complex I subunit alpha)
- BBX (BBX high mobility group box domain containing)
- UBE2H (ubiquitin conjugating enzyme E2 H)
- FTL (ferritin light chain)
- CCNL1 (cyclin L1)
- CAMTA1 (calmodulin binding transcription activator 1)
- RBM25 (RNA binding motif protein 25)
- ENO1 (enolase 1)
- LDHA (lactate dehydrogenase A)
- SLC4A7 (solute carrier family 4 member 7)
- UBC (ubiquitin C)
- POLR2A (RNA polymerase II subunit A)
- SYNCRIP (synaptotagmin binding cytoplasmic RNA interacting protein)
- CCT2 (chaperonin containing TCP1 subunit 2)
- TMEM165 (transmembrane protein 165)
- RPS4X (ribosomal protein S4 X-linked)
- BAG6 (BAG cochaperone 6)
- EIF1 (eukaryotic translation initiation factor 1)
- RPL13A (ribosomal protein L13a)
- PPM1L (protein phosphatase, Mg2+/Mn2+ dependent 1L)
- RPL12 (ribosomal protein L12)
- XPO6 (exportin 6)
- EIF4B (eukaryotic translation initiation factor 4B)
- KRT18 (keratin 18)
- PRPF8 (pre-mRNA processing factor 8)
- ADAR (adenosine deaminase RNA specific)
- TPM2 (tropomyosin 2)
- PKM (pyruvate kinase M1/2)
- PLEC (plectin)
- RPL23 (ribosomal protein L23)
- PDIA4 (protein disulfide isomerase family A member 4)
- EIF2AK3 (eukaryotic translation initiation factor 2 alpha kinase 3)
- RPS14 (ribosomal protein S14)
- MEF2D (myocyte enhancer factor 2D)
- MARCHF6 (membrane associated ring-CH-type finger 6)
- RPL31 (ribosomal protein L31)
- MATR3 (matrin 3)
- URI1 (URI1 prefoldin like chaperone)
- KDM3A (lysine demethylase 3A)
- SQSTM1 (sequestosome 1)
- SLC2A1 (solute carrier family 2 member 1)
- RPS7 (ribosomal protein S7)
- WRN (WRN RecQ like helicase)
- RPS17 (ribosomal protein S17)
- DDIT4 (DNA damage inducible transcript 4)
- SREBF2 (sterol regulatory element binding transcription factor 2)
- TAGLN2 (transgelin 2)
- CTNNA1 (catenin alpha 1)
- RPL37 (ribosomal protein L37)
- SETD5 (SET domain containing 5)
- HIF1A (hypoxia inducible factor 1 subunit alpha)
- PTEN (phosphatase and tensin homolog)
- EEF1G (eukaryotic translation elongation factor 1 gamma)
- CTNNB1 (catenin beta 1)
- HNRNPA1 (heterogeneous nuclear ribonucleoprotein A1)
- DNAJC5 (DnaJ heat shock protein family (Hsp40) member C5)
- FNBP4 (formin binding protein 4)
- NEK7 (NIMA related kinase 7)
- PREPL (prolyl endopeptidase like)
- ARFGEF2 (ARF guanine nucleotide exchange factor 2)
- GNAS (GNAS complex locus)
- GARS1 (glycyl-tRNA synthetase 1)
- SCD (stearoyl-CoA desaturase)
- RSRC2 (arginine and serine rich coiled-coil 2)
- WDR43 (WD repeat domain 43)
- CEP250 (centrosomal protein 250)
- TNPO3 (transportin 3)
- POTEF (POTE ankyrin domain family member F)
- ZYX (zyxin)
- VAT1 (vesicle amine transport 1)
- PPP1R15A (protein phosphatase 1 regulatory subunit 15A)
- GPX4 (glutathione peroxidase 4)
- LDHB (lactate dehydrogenase B)
- GOLGA4 (golgin A4)
- PER1 (period circadian regulator 1)
- UBAP2L (ubiquitin associated protein 2 like)

Decreased expression (100):
- AKAP12 (A-kinase anchoring protein 12)
- GAPDH (glyceraldehyde-3-phosphate dehydrogenase)
- TFPI2 (tissue factor pathway inhibitor 2)
- GRAMD1B (GRAM domain containing 1B)
- YBX3 (Y-box binding protein 3)
- ITPR2 (inositol 1,4,5-trisphosphate receptor type 2)
- PDE4D (phosphodiesterase 4D)
- RIMS2 (regulating synaptic membrane exocytosis 2)
- IMMP2L (inner mitochondrial membrane peptidase subunit 2)
- TM4SF1 (transmembrane 4 L six family member 1)
- MDGA2 (MAM domain containing glycosylphosphatidylinositol anchor 2)
- EIF4G3 (eukaryotic translation initiation factor 4 gamma 3)
- DOCK5 (dedicator of cytokinesis 5)
- KTN1 (kinectin 1)
- ERC1 (ELKS/RAB6-interacting/CAST family member 1)
- KPNA4 (karyopherin subunit alpha 4)
- MTHFD1L (methylenetetrahydrofolate dehydrogenase (NADP+ dependent) 1 like)
- EIF2AK2 (eukaryotic translation initiation factor 2 alpha kinase 2)
- OSMR (oncostatin M receptor)
- HERC4 (HECT and RLD domain containing E3 ubiquitin protein ligase 4)
- SLC2A3 (solute carrier family 2 member 3)
- SYNE2 (spectrin repeat containing nuclear envelope protein 2)
- ITGA2 (integrin subunit alpha 2)
- SLC38A2 (solute carrier family 38 member 2)
- PDE10A (phosphodiesterase 10A)
- PRH1 (proline rich protein HaeIII subfamily 1)
- RICTOR (RPTOR independent companion of MTOR complex 2)
- TAS2R14 (taste 2 receptor member 14)
- ATP1B3 (ATPase Na+/K+ transporting subunit beta 3)
- TANC2 (tetratricopeptide repeat, ankyrin repeat and coiled-coil containing 2)
- NABP1 (nucleic acid binding protein 1)
- ELL2 (elongation factor for RNA polymerase II 2)
- AFF3 (ALF transcription elongation factor 3)
- RAB10 (RAB10, member RAS oncogene family)
- BPTF (bromodomain PHD finger transcription factor)
- ANO6 (anoctamin 6)
- THSD4 (thrombospondin type 1 domain containing 4)
- NIPBL (NIPBL cohesin loading factor)
- ANKS1B (ankyrin repeat and sterile alpha motif domain containing 1B)
- DNAH14 (dynein axonemal heavy chain 14)
- NHS (NHS actin remodeling regulator)
- PDLIM5 (PDZ and LIM domain 5)
- NF1 (neurofibromin 1)
- ACTG1 (actin gamma 1)
- NBEAL1 (neurobeachin like 1)
- TPT1 (tumor protein, translationally-controlled 1)
- IGF1R (insulin like growth factor 1 receptor)
- ZSWIM6 (zinc finger SWIM-type containing 6)
- STC1 (stanniocalcin 1)
- INTS6 (integrator complex subunit 6)
- SPIDR (scaffold protein involved in DNA repair)
- VPS13B (vacuolar protein sorting 13 homolog B)
- CSGALNACT1 (chondroitin sulfate N-acetylgalactosaminyltransferase 1)
- GPHN (gephyrin)
- ACTR2 (actin related protein 2)
- BRD2 (bromodomain containing 2)
- FUS (FUS DNA/RNA binding protein)
- ZFAND3 (zinc finger AN1-type containing 3)
- SMURF2 (SMAD specific E3 ubiquitin protein ligase 2)
- PITPNC1 (phosphatidylinositol transfer protein cytoplasmic 1)
- WNT2B (Wnt family member 2B)
- PATJ (PATJ crumbs cell polarity complex component)
- ASH1L (ASH1 like histone lysine methyltransferase)
- FBXO11 (F-box protein 11)
- HNRNPK (heterogeneous nuclear ribonucleoprotein K)
- WDR70 (WD repeat domain 70)
- PRKCE (protein kinase C epsilon)
- HIVEP2 (HIVEP zinc finger 2)
- AEBP2 (AE binding protein 2)
- TEAD1 (TEA domain transcription factor 1)
- DST (dystonin)
- EHBP1 (EH domain binding protein 1)
- MKI67 (marker of proliferation Ki-67)
- RPS15 (ribosomal protein S15)
- DENND5B (DENN domain containing 5B)
- PARP14 (poly(ADP-ribose) polymerase family member 14)
- EXOC4 (exocyst complex component 4)
- TAOK1 (TAO kinase 1)
- UGGT2 (UDP-glucose glycoprotein glucosyltransferase 2)
- ZNF207 (zinc finger protein 207)
- SIPA1L1 (signal induced proliferation associated 1 like 1)
- ERRFI1 (ERBB receptor feedback inhibitor 1)
- MBD5 (methyl-CpG binding domain protein 5)
- RABGAP1L (RAB GTPase activating protein 1 like)
- R3HDM2 (R3H domain containing 2)
- GOLGB1 (golgin B1)
- YAP1 (Yes1 associated transcriptional regulator)
- CALM2 (calmodulin 2)
- ATRX (ATRX chromatin remodeler)
- HMGA2 (high mobility group AT-hook 2)
- KDM2A (lysine demethylase 2A)
- UBE2E2 (ubiquitin conjugating enzyme E2 E2)
- HLA-B (major histocompatibility complex, class I, B)
- IL6ST (interleukin 6 cytokine family signal transducer)
- CDK17 (cyclin dependent kinase 17)
- STK4 (serine/threonine kinase 4)
- MCL1 (MCL1 apoptosis regulator, BCL2 family member)
- CACNA2D1 (calcium voltage-gated channel auxiliary subunit alpha2delta 1)
- BZW1 (basic leucine zipper and W2 domains 1)
- PRIM2 (DNA primase subunit 2)
